Organism: Mus musculus
Source: Enrichr library HDSigDB Mouse 2021
Set type: gene signatures collected for Huntington's disease research
Resource: https://www.hdinhd.org/

Genes (28):
Ntng1 Npas1 Acsbg1 Pcdha3 Alg10 Ptchd4 Sptb Cxcl14 Inpp5d Atp10b Neat1 Pcdha2 Dhcr24 Fdft1 Lhx6 Cpne5 Shox2 Rnf182 Cdkn1a Pkib Nrgn Fam72a Pla2g3 Mt3 H2bc18
Garem1 Asic2 Rasl11b

Gene list: Genes Changed In HD Vs Control iPSCs After 130 D Of Differentiation GSE109534
Study: GSE109534
